Organism: Homo sapiens
Source: Harmonizome dataset LINCS L1000 CMAP Signatures of Differentially Expressed Genes for Small Molecules
Set type: small molecule perturbation
Association: gene-small molecule associations by differential expression of gene following small molecule perturbation
Measurement: gene expression by L1000 assay

Increased expression (41):
1060P11.3, ASNS, BHLHE40, CD55, CDKN1B, CEMIP, CHIC2, CYP51A1, DDIT3, DDIT4, DHCR7, DUSP6, EIF5A, ERBB3, FDFT1, GLRX, GRB10, HERPUD1, HMGCR, HMGCS1, HSPA1A, HSPA6, INHBA, LDLR, MAFF,
MMP3, MSMO1, NPC1, SC5D, SERPINE1, SLC2A3, SLC7A11, SQLE, STC1, SULF1, TIMP3, TNFAIP6, TNFRSF11B, TRIB3, VCAN, VEGFA

Decreased expression (20):
PRKCB SNX7 PDE8B POLE2 CAV1 PCP4 RTN1 PFN2 FKBP1B CKB ARL4A ASRGL1 ID4 MAGEA3 FOLR1 LAPTM4B CYP4B1 NELL2 PBX3 LTF

Gene list: BRD-K89692698_-666_HEPG2_6.0_h_160.0_um
